GSE173201 0 V 3 CISPLATIN HUMAN
Homo sapiens, Enrichr library RummaGEO DrugPerturbations 2025

Study: GSE173201
Set type: genes differentially expressed after treatment with a drug or compound
Resource: https://rummageo.com/

Up-regulated or higher (1140):
TMEM150A, RPL3, ZNF878, AAR2, AURKAIP1, CYB561A3, GSPT2, ZNF384, ZDHHC12, CEBPA, ANKRD9, SNAPC2, PCF11, NOP2, PLK3, TUBA1B, ZBTB48, NUDT16L1, BCL2L12, TMSB10, TENT5C, C18orf32, SLC6A8, HIRIP3, SLC26A6,
NOSIP, FBXO7, NENF, GGN, SLC25A39, MRFAP1, PSMD7, SOX15, PIM3, PSMC3IP, EDF1, RHBDD3, SLC35B1, PARD6G, COMTD1, GSTK1, ATF3, HES7, DDX28, KAZALD1, SEC14L2, THEMIS, ESAM, KAT5, BSDC1,
VPS28, COMMD5, UFC1, CDKN2B, CH25H, CALHM1, MAGIX, ZFAND2A, CNPY2, GATA2, NIT1, RNASEK, RRP9, DVL2, MRPL11, FEN1, GPS1, SLC39A4, SLC30A1, SIGMAR1, GRPEL1, NDUFA3, DRC9, KRTCAP2, FBXL12,
RANBP1, AIFM3, EFNB1, GPX4, PIMREG, PLD6, ANKRD40CL, RPP25, SLC67A2, BNIPL, UCMA, GORASP1, LAG3, LRRC75A, KLF11, CZIB, CCDC200, SH3D19, MID1IP1, WDR46, BHLHA9, NPM3, POLR2E, RHOB, PRPF19,
EIF4A1, YDJC, CAPNS1, RASL11A, LOC102724023, RACK1, VEGFA, RNASEL, CCDC9B, ZNF530, MOAP1, RGL2, ITGB7, SNX32, UCHL1, RHOG, VPS11, NINJ1, AP1S1, LEAP2, ATF4, PLP2, ATXN7L2, LTB4R, TMCO2,
EIF3B, LY6G5B, AKR1A1, THAP10, FJX1, INO80E, NAB2, PLPPR2, BRD2, UQCC5, CMKLR2, PRSS53, IRF1, TRIR, MARCKSL1, NUMBL, TIMP1, PFN1, SERF2, AJM1, PDZD2, UQCC2, RBM4, DDX51, HEY1,
FAM24A, MUL1, IFITM1, CCDC22, SELENOW, ASIC3, WRNIP1, ZNF862, ZNF419, TSEN34, CSTPP1, C8orf82, GFER, TECR, RPL10A, RPL14, RPS28, SLC35E4, PPP3CA, R3HCC1, ELOB, HSPB6, NSMCE3, ZAN, SLC39A7,
QARS1, POLR2I, ANKZF1, MAFF, DUSP2, PPP1R3C, NSFL1C, NDUFS6, COMMD9, HMOX1, KLHL17, DUSP5, ZNF622, TMED6, TMEM222, IFRD2, UNC119B, GPNMB, SNRNP25, DDX56, CENPB, BCS1L, HSF4, TSC22D1, MAFA,
DNAJC9, ZNF155, ID1, CASS4, RPS6, TRAPPC2L, OXLD1, GLYAT, SPRYD4, GPX7, GGCX, ALKBH7, TAGLN, NSUN5, FTH1, HOXB5, ATG4B, CDPF1, ZNF317, MASP2, DDX49, MAD2L1BP, ZNF511, PCDH12, ECI1,
RBM22, RPL4, ZFYVE19, VPS72, PPAN-P2RY11, NOAZFP, MYL6, PPP1R11, H2BK1, RPS4X, MZT2B, KNDC1, IER3, ZNF263, ATP5IF1, HARS1, TPM1, CYP2A6, MEX3B, AOC3, EGR3, GPR3, SLC22A23, INPP5E, C1orf122,
MRM2, BLOC1S3, RRP7A, ZKSCAN2, NANS, SLC39A1, TRIB1, PIH1D1, ACTG1, WNT3, ZNF771, ARFIP2, MUTYH, PNRC1, FOSL1, CEBPB, SOWAHC, MXD1, IFI27, CHRNG, NDUFB10, NHP2, RNASEH1, SNRPD2, IGFBP6,
RPL18, TGM6, BUD23, NME4, IL17C, ZWINT, STX10, HSPA1A, C1orf35, POLR1D, UNG, XBP1, ABT1, NR2F6, MARS1, B4GALT3, PLK2, NOB1, DDX39B, RGMB, TPI1, CDKN2C, PPY, NUDT17, CENPT,
ZNF596, SRSF6, ISYNA1, SURF2, RPS2, TMEM134, MRPL55, DDX5, CDK2AP2, PSMD8, PSME1, TSPAN4, B4GALT2, EIF4A3, ZNF428, APOE, NLRP2B, NTHL1, CRABP2, HES6, KLK15, ENO3, NDUFA2, GPAT2, MIF4GD,
HMOX2, AMOTL2, STK16, OR6B2, PSMC4, MRPL4, ASF1B, SPMIP1, SCRT1, HYPK, RNF114, PDRG1, RBM15, ATG101, PHLDA2, ARF1, OTUB1, DDB2, PPM1N, TUBB4B, PLPP5, NXF1, ATP6V1G1, MAN2C1, ZNF425,
HDDC3, UBB, SLC75A1, PREB, SNRPA, ZNF574, NKIRAS2, PNKP, RPS27L, RPL37A, DUSP28, ZNF550, UNC119, IMPDH2, FAM174C, ZNF280A, GDF9, CHCHD10, TAGLN3, PGLS, CST3, VMO1, FAM53C, PAGE1, RHEBL1,
TROAP, MRPL17, CYP27B1, LYRM9, AUP1, MATN1, NUDCD2, PHGDH, UBE2S, MAMDC4, SLC10A3, SLC25A44, IRF9, RPL23, GADD45B, CLTB, SLC35H1, MIB2, AFG2B, CBX4, ZC3H12A, EIF3D, GET4, NR4A2, TK1,
NDUFS7, ARFGAP2, ARL6IP4, SULT1A2, RNF113A, CABLES2, MZT2A, PAXX, ZFP36, BCL7C, JUND, MOSPD3, WDR74, HSPA1B, WDR97, CD151, SQSTM1, MRPL38, DDIT4, ARPC5L, DALRD3, AHSA1, ENTR1, PIP4P1, SLC25A6,
FAM120AOS, GRM2, DMAC2, TTC24, ATP6V1G2, SCAF1, NFKBIZ, PMM1, FAM43A, ANXA2R, ENY2, CIB1, CSRNP1, GBA2, MIEN1, PES1, RGS16, SMYD5, TIMM13, PIGV, CDC34, FBXL6, TSPAN31, HNF1A, SNIP1,
TBCB, BTN1A1, TUBG1, LCNL1, BTBD19, TRAPPC1, TXN2, PSMG3, USB1, SERTAD1, LAMTOR4, TOB1, ING1, CCNL1, PNPLA2, RHBDL1, DCXR, ABCF3, FAU, EIF6, EGFL7, VIM, RPS19BP1, LTB4R2, RFC2,
IRF2BP2, PPP4C, HAUS7, PLIN2, ZNF699, RABEPK, RPL15, TRAPPC14, BTBD18, PRR14, ETV3, RBM8A, PEA15, REEP2, CCDC71L, RPL28, ADAM15, SACK1E, PHB1, SP5, RPS10, UBIAD1, CCNP, ZNF394, CCNL2,
FRAT2, SRSF2, NDUFC1, OC90, PPP1R15A, LOC112694756, PSPN, LYPLA2, TNIP2, GFUS, ITM2C, SOD1, C12orf57, APEX2, ABHD17A, SNRPB, VAT1, ARRDC3, HSPB1, DDX39A, KDF1, C1orf52, HSP90AB1, HHEX, SLC35A4,
TPGS1, CSNK2B, PSMB8, HEXIM1, NDUFS8, TSPYL1, MRPS34, BAG1, BABAM1, SEPHS2, SIAH1, RAB34, PEBP1, UBE2L6, SLC25A25, CD63, TRIM52, LIMD2, EFEMP2, DDX41, SRSF7, EIF3G, RCE1, SOCS1, ATP5ME,
RRS1, PLK5, EMP3, H2AX, PSMD2, REEP6, ELOF1, DOK3, MLF2, DCTPP1, BRMS1L, SCAMP3, DYNLT4, NDUFB8, H2AJ, AP5Z1, FGFR3, NGDN, GPX1, UBA52, MAPK3, IER5, C1orf162, PET100, SHMT2,
ARMH2, SAP18, BEST4, STC2, COX5B, CUL7, ZNF551, ALKBH6, WDR13, MPIG6B, DOLK, ZFP36L1, ID3, TACR1, RPL41, CHIC2, DAXX, PAQR9, HOMER3, MEPCE, DPM2, UBL7, KLK1, BORCS6, EIF3F,
HLA-DOA, CHMP2A, POLR3K, VMA22, ANKRD30BL, DNAJA4, RPL19, PRDX2, SF3B5, ZFP36L2, EEF1G, SLC25A1, DEDD, RNASEH2A, ID2, MRPS11, ADRM1, RETSAT, RTL5, SPHK1, SH2B1, MYD88, HAGHL, PSMC3, EPB42,
ZNF79, KLHL21, SLC1A5, TUBA1A, PYCR2, GAMT, MRPL49, FANCG, DEDD2, SHC1, CD2BP2, SAT2, MRM3, TMEM238, HRAS, MYLIP, AIRIM, UQCRC1, TRIP6, TMED1, FZD7, MXD3, PRELID1, POLR2L, RPL35,
NRL, ZNF304, ZNF235, PKDREJ, ZNF689, RUVBL2, ERVK3-1, SELPLG, ILF2, B3GNT4, CIART, ACP4, ZNF513, UBE2Q1, GZF1, NDUFA13, MCL1, C11orf71, LRRC47, VXN, DOHH, PTOV1, KLF10, CDCA5, ALAS1,
NUDT1, SNAI1, ENO1, CCDC194, TSTD1, COLEC12, TSR3, LY6E, CXXC1, H3-7, MOGAT2, MMP14, RNF168, COX6A1, FAM219B, CCNI, MRPL13, HLA-B, HDAC10, TNFRSF12A, MFSD2A, COLEC11, F12, MRPL10, ANGPTL4,
UCKL1, NCAPH2, GP1BA, SNU13, CDK5RAP3, C8orf33, TSPEAR, TUBB2A, KCND3, RALY, GTPBP6, FBL, MYL6B, RPS15, GNL1, TUBB6, NOP16, RABAC1, TSR2, SPNS2, MICOS13, SLC3A2, RPL36, RPS6KB2, FUT6,
ID4, FOXL2, ZFPM1, TMA7, TOMM40, SLC38A1, PLSCR2, EIF2B4, RPL27A, TSEN54, GPR152, RND1, UTP3, TBCC, FIS1, PMS2, ADAMTSL4, ROBO4, FCHO1, METTL1, RPLP1, IRGC, NDUFA11, FZD1, SLC10A1,
GALR2, NRN1L, NAXE, PLEKHO2, TCEA2, ZNF134, PELO, WDR55, CTC1, RPS9, MCM7, CLU, ATP5MC2, NRARP, NOP56, CD320, LIME1, RPS6KL1, OGG1, RPL32, MED10, TMED3, SPAG7, FOSL2, DPEP2NB,
YIPF3, MEA1, TRMT5, NELFE, CKB, AAMP, RPS19, IER5L, RNF19B, MYRF, PYM1, NUDT8, EIF2B5, OAZ1, SESN2, TCTA, TSC22D3, APOL2, ETS1, AP2M1, RSRP1, NR4A3, CDC37, SFTPB, KLHL15,
HBEGF, DHX30, FARSA, TEPSIN, NKX3-1, CRIP2, PHB2, FASTK, CAMK4, ICAM1, YRDC, MRPS18A, SELENOH, SIRT7, ZNF747, CCDC86, SF3B4, RHBDD2, QPCTL, JOSD1, BSG, RPS11, AMACR, RAP2B, AP2S1,
JOSD2, NFKBIA, WDR73, RHOT2, FKBP4, MRPS21, COX19, RPL38, KCTD11, PPFIA3, SYF2, TSPO, ERCC1, RNF138, EIF5AL1, FBLL1, FIBP, NOP53, CHAC1, THAP7, BBLN, GUK1, ARID5A, GAPDH, FOSB,
MPST, CDIPT, ZGLP1, HGFAC, HES4, PKMYT1, JPT1, NAT8, RAB26, RPL7A, GARIN4, IDH3B, GADD45A, WNK4, C17orf100, ZNF761, ALDOB, RIC8A, RPL8, MPDU1, BTG2, KLHDC3, TWNK, TIMM50, USF2,
CPNE1, OVCA2, CHCHD2, TUFM, TRAF4, FAM32A, RPS16, NUP210L, ATP5F1D, ATP5MG, RPS17, LHX6, UQCRHL, MSX1, NUDT16, SOCS3, PLEKHJ1, RPS5, C19orf53, MAD2L2, RPL18A, PCBD1, DNAJB1, MACROD1, LSM7,
RECQL4, NSMF, ISOC2, CCDC28B, FAHD2A, MOB3C, TNFSF9, ISL2, IFI35, HOXC9, SHISA5, ARC, ZPR1, HOXB2, HMCES, BCL11B, APBB3, LRWD1, GPR101, POMGNT1, ZNF211, PIERCE1, POLG2, TMEM11, COMMD4,
RXRB, FDFT1, STOML2, PSMB5, PPIB, COX6B1, LSM4, RER1, KLF6, RPUSD2, RNF39, PRKAB2, POLR3D, ATF5, FERMT3, GCC1, GID8, TNFAIP1, THOC6, MRPL12, PRMT1, FTL, EPOP, JUN, DDIT3,
CLTA, ZNF581, NTMT1, TADA2B, ZSWIM8, CHMP1B, SMARCD3, TP53RK, ISG15, UBC, MRPS24, AGBL5, S1PR3, GPAA1, ELP5, HELT, GPATCH3, GDF15, RRH, BUD31, EIF4H, TRMU, PNLDC1, PSMD9, BST2,
USP18, RPP21, ZNF541, TIMM22, IMP4, COX4I1, ABHD4, CDKN2D, POP7, SDE2, RASSF1, PRMT5, GPR108, IRF3, UQCC4, PANX3, NOC4L, BBC3, NPRL2, FOS, PSMC5, EIF3K, ARF5, PSMD4, ROGDI,
HIC1, BAX, PDAP1, RPL23A, KBTBD13, CNN1, BOLA2B, UQCC3, PROB1, PFDN2, SLC25A11, FDXR, EGR1, SSBP4, RBM38, LONP1, CTSL, PIDD1, IRF2BPL, SPEM2, TLE5, PPIF, TAGLN2, TAF7, LYSMD4,
THAP2, N4BP3, TMEM141, ZFTA, PAF1, MRTO4, METTL25B, ADM, PI16, BCL2L11, CD79A, HSD17B10, PSME2, UFD1, RPS8, LOC102724428, METRN, TSPYL2, PHKG2, GNPDA1, DUS3L, POLR2F, PSMD3, DOK1, PMPCA,
SOX7, POLE3, PCK2, SYDE1, IFITM3, DYNLL2, GABRR1, RHOC, COPE, ZCCHC3, RRP1B, APEH, IDH3G, EGR4, ECM1, IER2, EXOSC2, FASTKD4, MOCS3, ZNF669, AEN, LRTM3, KCNH8, TUBB, DNAJB4,
RPL37, GET3, BICDL2, RPL11, PARP3, TARBP2, MRPL30, CDKN2A, CEBPD, GSTP1, ARL4D, NDUFA8, SURF6, DUSP12, MRPS2, TPRA1, RPL12, POLD2, BHLHE40, JMJD6, ACD, ATP5MF, PHPT1, MRI1, E4F1,
EIF4EBP1, DXO, ENGASE, GABRA6, PPP1CA, TUSC2, DKC1, TIMM10, NFKBIE, IP6K2, HSPA6, ACADVL, SMARCD2, DMKN, NAA38, CDT1, ZNF319, DCLRE1B, HLA-E, CUTA, ERAL1, SERTAD3, FDPS, MXD4, BTG1,
EGR2, VPREB3, RPLP2, TIGD6, PGF, PRDX5, ATRIP, GPN2, MPV17L2, RASSF7, TXNL4B, ULK3, CRLF1, C11orf98, C11orf68

Down-regulated or lower (124):
SPAG9, MMAB, MYCBP2, USH2A, SMG1, LRRC8D, GREB1L, GANAB, GATAD2B, NBPF19, KMT2A, ARHGEF7, MED13L, ABCA1, WDFY3, H1-4, NSD1, KANSL1, BAZ2B, NOTCH2, H1-5, MDN1, CLASP1, FGF5, CHD7,
SMARCC1, CDH2, LNX1, ZNF609, ATRN, ASXL2, DST, GAREM1, ZNF106, PRKDC, H3C7, UGGT1, ECE1, RPRD2, PTPN14, NACC2, ERBIN, FAM13A, CRTC3, DMD, H2BC21, SYNE2, CYP20A1, EYA4, PTPRG,
NUP98, FBN2, HELLS, GPRIN3, HERC1, PPP2R3A, ANK3, CENPE, ASH1L, NSD3, SETD5, TIMP3, USP37, TNRC6B, NEO1, AARS1, FAM193A, SEL1L, VCAN, CDK5RAP2, H2AC11, TFPI, MEOX2, NPC1, H1-3,
MDM2, IGF2R, H1-2, KMT2C, TRAK1, TMEM131, KIAA1549, EPHA7, H2BC4, CELF1, NPIPB13, ABL2, ASXL3, NLGN4X, NEXMIF, DNM3, WWC2, LAMC1, GNAQ, H2AC14, PRR14L, PGAP1, NFKB1, ARID5B, COL6A3,
MACF1, SLIT2, RFX7, ZNRF3, B4GALT5, FAM120A, CCDC93, AGO3, CBL, NFIB, EPG5, CENPF, ZNF292, DNAJC13, MAP3K14, DDR2, TANC1, BPNT2, FAT1, AKAP9, N4BP2, URB1, SLC7A1, CCND2
